Organism: Mus musculus
Source: Enrichr library Gene Perturbations from GEO
Set type: genes differentially expressed after knockdown, knockout, mutation or overexpression of the named gene
Resource: http://www.ncbi.nlm.nih.gov/geo/

Up-regulated or higher (405):
Cnpy2, Hbegf, Mgp, Atp6v1a, Fkbp9, Gnb2, Cavin1, Csnk1g2, Rabac1, Calm1, P4ha2, Ap2a2, Gpr137b, Psmd8, Pisd, Atp6v1b2, Atp6v1g1, Msmo1, U2af2, Vasp, Eef2, Smdt1, Fbn1, Immp1l, Slc39a7,
Praf2, Ap2m1, Tinagl1, Dnaaf10, Tubb2a, Smoc2, Selenot, Prrx2, Znrd2, Marchf5, Igfbp2, Tgfb1, Itga5, Asns, Fkbp1a, Cx3cl1, Rnf19b, Rnf10, Pip4p2, Sprr2k, Rbms1, Pdcd5, Me1, Anxa5, H2-Q7,
Actn1, Pcdhga10, Copa, Trim28, Kdelr3, Prmt2ip, Slc1a4, Nek7, Fads1, Creb3l1, Prdx6, Fstl1, Pawr, Calm3, Vamp8, Atp6v0c, Tsc22d1, Tgfb3, Glmp, H19, Eln, Uqcrc1, H2-D1, Gsk3a, Ccdc80,
Sec31a, Rxrb, Tnpo2, Tagln, Cd164, Atp6v1e1, Sptan1, Nars1, Chpf, Ptms, Ldlr, Pla2g4a, Akirin2, Ckap4, Stmp1, Lamp1, Nisch, Cbfb, Csde1, BC004004, Ahnak, Tm7sf3, S100a11, Arpc2, Ubap2,
Surf4, Tll1, Tfpi2, Tmem223, Phldb2, Pdia3, Nupr1, Cited2, Extl3, Crip1, Lasp1, S100a10, Gm7334, Scamp3, Crlf1, Cstb, Lrrc58, Rrbp1, P3h4, Dnajc10, Rraga, Tagln2, Atp6v0d1, Akt1s1, Pck2,
Cox17, Arpc4, Cct7, Fkbp10, Erdr1x, Ifi30, Ap3d1, Slc66a3, Kdelr1, Zdhhc16, Ppp2r1a, Septin9, Jpt1, Txndc5, Clptm1, Mtch1, Uchl1, H2az1, Hpcal1, Ptp4a2, Cyb5r3, Coro1c, Rnaset2a, Eno1b, Pkd2,
9530068E07Rik, Tom1, Golph3, Gaa, Slc20a1, Eif3c, Brk1, Edn1, Adam19, Maged1, Tgfb1i1, Pgm2, F2r, Ptma, Specc1, Pabpc1, Prss23, Gabarap, Zfpm1, Flot1, Col3a1, Tubb3, Lamtor1, Rnasek, H1f2,
Plin2, Lars1, Ap1s1, Gorasp2, Eif1, Col15a1, Bpnt2, Gm3724, Ddb1, Fam98a, Bag1, Tmem14c, Snx6, Vapa, Anp32b, Akr1a1, Phlda3, Cd200, Pcolce, Jund, H2-K1, Csrp2, Ythdf1, Col7a1, Gars1,
Zfp703, Lmna, Gfpt2, Rnf4, Ap3s1, Acot7, Tprg1l, Cog6, Ugdh, Slc35b1, Lrp1, Stat3, Hdgf, Rnf149, Col4a1, Mmp14, Aebp1, Cdkn2b, C1qtnf3, Snd1, Inpp5a, Azin1, Arf5, Wsb2, Wbp1l,
Banf1, Ak1, Psma3, Mt1, Tm9sf2, Naxe, Myh9, Clic4, Mmp9, Tspo, Trpc4ap, Mdfic, Dipk2a, Hmgcs1, Sun2, Anxa4, Qdpr, Ifrd1, Kctd10, Gas6, Acaa2, Rnf181, Ski, Ndufa9, Slc7a3,
Pnrc2, Egr2, Znhit1, Scd2, Dync1h1, Cars1, App, Gcsh, Ywhaz, Vamp5, Akr1b8, Ltbp1, Grina, Echs1, Sgpl1, Bhlhe40, Copz2, Ltbp2, Ralbp1, Arhgdia, Ilk, Rcn1, Pdhb, Ctla2a, Hnrnpl,
Zfand6, Ndufv1, Fzd2, Emp1, Cdipt, Rbp1, Fscn1, Cd81, Mbnl1, Hsp90ab1, Cnot12, Ctsd, Cxxc5, Tmod3, Bmp1, Itgb5, Herpud1, Abcg2, Arxes2, Ier2, Ctnnb1, Snai2, Sptbn1, Snu13, Rflnb,
Smim14, Klf6, Nudt3, Eng, Unc50, Copb2, Glo1, Mcfd2, Ckb, Septin7, Crtap, Rcn2, Atp6v0b, Iars1, Cnn2, Rhoa, Anxa8, Tbrg1, Timp1, Rhoq, Basp1, Fxyd5, Fos, Wdr83os, Hdlbp,
Cmpk1, Cdk2ap1, Lox, Cxcl12, Sumo3, Snx3, Ndufs5, Marchf6, Actg2, Serpinh1, Ctsc, Chd4, Prkar1a, Oxct1, Ctsk, Serpinf1, Nrep, Capns1, Marveld1, Pgk1, Eif6, Col5a1, Dap, Tpp1, Plat,
Gpc1, Rhob, Myl12b, Cyp1b1, Col4a2, Adgrl1, Sec13, Ncor2, Map6, Napa, Atp6v1d, Slc7a5, Ostc, Cacul1, Sparc, Cript, Plp2, Actn4, Rell1, Armcx2, Psat1, Aamp, Rragc, Strap, Ccnd3,
Npc2, Elob, Slc12a4, Yipf3, Psph, Sri, Igfbp3, Rab5if, Ifitm3, Ptp4a1, Tmem160, Mfge8, Cct4, Has2, Gmppb, Bri3, Itm2c, Spsb1, Ndufa11, Lmo4, Myadm, Mthfd2, Mprip, Tesk1, Prkcsh, Shisa5,
Igf2, Col8a1, Jup, Akap12

Down-regulated or lower (195):
Hspg2, Ubc, Tuba1b, Erh, Laptm4a, Uqcrq, Arpc3, Tmsb4x, Rgs16, Id1, Ccn2, Glrx, Igf2r, Rps2, Spp1, Pnp, Eef1a1, Anxa1, Serpine1, Mars1, Gm11847, Crabp1, Rpl13, Saraf, Il1rl1,
Plk3, Hspa9, Ranbp1, Mt2, Cxcl2, Hint1, AI506816, Rpl8, Acta1, Eif4a3, Ubb, Srsf5, Rps28, Npm1, Ybx1, Chchd10, Rpl41, Rbm3, Atp6v0e2, Rad23b, Rps27rt, Rps23, Rpl37, Mmp13, Mmp3,
Rpl18, H2-T22, Dstn, Btg2, Gapdh, Rpsa-ps10, Nipsnap2, Rps19, Clta, C1qa, Prnp, Adm, Gm15772, Cd53, Acta2, Cxcl5, Rpl28, Rps17, Ctss, Sgk1, Csf1, Ppia, Thbs2, Gzmd, Tgif1,
Arl6ip1, Myl12a, Twist2, Id2, Rpl10, Jtb, Rplp1, U90926, Tmsb10, Psma7, Kdelr2, Rpl23a, Rpl34, Aars1, Rps10, Uqcrh, Prdx1, Saa3, Txnl4a, H3c14, Lrrc8a, Rps27a, Tpbg, Hk1, Gzme,
Rack1, Rpl19, Selenof, Arpc1b, Cox7c, Rpl10a, Ly6a, Pdha1, S100a6, Cap1, Rpl21, Txn1, F3, Plac8, Cyb5a, Rpl27a, Tmed9, Atp5if1, Ftl1-ps2, Ereg, Il1a, Ccl7, Nes, Oaz1-ps, Colgalt1,
Ier3, Snrpd2, Lgals3, Ran, Nucleolin, Errfi1, Rpl36, Nhp2, Mcpt8, H2ax, Park7, Glipr2, Nr4a1, Rpl5, Ddit3, Rps16-ps2, Rps15a, Tpt1, Csrp1, Actb, Rpl3, Rps7, Tuba1c, Htra1, Slc39a1,
Rpl6, Atf5, Cxcl1, Lyz2, Glce, Mrpl17, Serpina3g, Rpl7, Rpl27a-ps4, Rps26, Pgam1, Cox7b, Lpp, Ldha, Vcp, Actg1, C1qc, Ybx3, Cd52, Rpl7a, Arhgdib, Vcan, Uck2, Mthfs, Ugt1a10,
Naca, Tnfrsf11b, Rplp0, Mmp10, Fgf7, Gm6570, Osmr, Ccn4, Rps18-ps6, Atp5f1c, Il1b, Lclat1, Tubb6, Ccl2, Sdc4, Higd2a, S100a4, Ccnd2, Mmp12, Cd14

Gene set: Ddit3 NULL MUTATION mouse GSE2082 sample 899
Study: GSE2082
